MGS580 Human myocardium dilated cardiomyopathy v healthy GSE21610
Homo sapiens, Enrichr library SysMyo Muscle Gene Sets

Study: GSE21610
Set type: genes differentially expressed in disease samples or models against controls
Resource: http://sys-myo.rhcloud.com/

Down-regulated or lower (130):
MAP2K1 YTHDC2 RSU1 HEATR1 LDLR CD59 PLP2 CIAO2B TUBA1B SLCO5A1 MRPL17 AIMP2 CUTC GGCT PBDC1 CD14 ORMDL2 XIST ABCE1 RFC3 TUBB FAM167B UGP2 LAMB3 AQP3
HEATR3 UGCG SLC36A4 UTP11 NGLY1 FCGBP S100A16 LPCAT3 ZBTB43 TUBB4B PLIN3 RPP40 SLC8A1-AS1 ETNPPL TNFAIP6 RANBP6 ADAMTS9 AP1S2 MYH6 OCIAD2 FPR1 GBE1 CCL2 PAK1IP1 ENO1
GPATCH4 PDLIM5 SLC71A1 AOPEP TRMT6 CHRAC1 MRTO4 DDX39A ATP1B3 TMEM220 FBXO5 TOGARAM2 SELE SSR3 PLIN2 NIPA2 SLC25A13 TSPAN13 RAB9A TUBA1C CHAC2 CDC42 VPS13D CYP2R1 TMEM165
METTL8 KLHL5 YWHAH MTHFD2 ANXA2 RP11-766F14.2 TM4SF18 S1PR3 ACER3 SNRPD1 DCUN1D5 NANS TMEM70 UBE2J1 FERMT2 NUDT5 SKIC8 SCARNA15 LIG4 EIF1AX ACTR3 SAT1 CH17-140K24.2 VMP1 XRCC4
SPP1 SELENOS TEAD4 TAF1B CALU HMBS AC093673.5 LARP6 LAD1 SERPINB1 ANKRD13A TRDN CD93 ATP1A1 PNP ELOVL5 H2AZ1 TES NAT1 ARPC2 APEX1 RP11-996F15.2 SLC38A2 CD274 FADS3
IFI16 GPSM2 TUBB6 CCNYL1 SH3GLB1
